# Eutherian-Specific Mir-290 Mir-371 Maternal-Fetal GSE95687 1

Organism: Mus musculus
Source: Enrichr library RNAseq Automatic GEO Signatures Mouse
Set type: genes differentially expressed between conditions of a GEO RNA-seq study

Up-regulated or higher (250):
Rtn4, Mmp11, Rab13, Efhd1, Cstb, Scarb1, Paqr8, Flt4, Fbxo27, Pik3ap1, Bin1, Lhx6, Klf7, Rasa3, Cd200, Msmp, Igfbp5, Mgst2, Csgalnact1, Klhl29, Col18a1, Mtr, Tbc1d9b, Esd, Trpv2,
Dbnl, H2-K1, Sec24d, Micall2, Lama1, Prss12, Ptpre, Slc12a2, Dusp1, Dtnb, Psg29, Nppc, Tdrd7, Prl3d2, Itgb6, Eeig2, Ankk1, Hspa1b, Map3k14, Eml1, Fosl1, Plxna1, H2-D1, Hspa1a, Prdx3,
Psd, Map3k8, 1110002E22Rik, Psg22, Ckb, Gpr50, Lmna, Bfsp1, Ndrg2, Palld, Ighg2b, Slc46a1, Scarf2, Ptpn3, Tlr5, Dnase1l3, Nrk, Utrn, Nsmaf, Capn5, Prl2c2, Gfpt2, Adcy3, Bcr, Dhcr7,
Crispld2, Atp10a, Arrb1, Fdxr, Grem2, Esyt2, Pgf, Pgap1, Hpgd, Card10, Rgs16, Il10ra, Plekha2, Slc66a2, Peak1, Maged2, Selenom, Ppp1r3d, Castor1, Slc44a4, Cyria, Map3k9, Islr2, Syne1, Srxn1,
Tgm1, Abtb2, Ehd4, Ctif, Inpp4b, Dhrs9, Sh2d5, Phldb1, Lamb1, Kcnk6, Lair1, Lamc2, Adam8, Prtg, Prkcd, Limk1, Tnfaip8l1, Cmklr2, Sertad2, Ccn1, Sox8, Sdc1, Xylb, Galnt7, Mtf1,
Pde10a, Nrp2, Cyp17a1, Fdx1, Pygb, Ripor2, Apba1, Slc6a2, Ptger4, Il2rb, Junb, Jam3, Stambpl1, Stard10, Gm4204, Rhob, Ppard, Sema7a, Iqsec3, Usp20, Fos, Prom2, Fosb, Sema6a, Nlrc3,
Aldh3b2, Itga6, Arhgdib, Adora2b, Capn1, Tnfrsf9, Cxcr2, Sema6b, Glipr2, Dbn1, Cdc42ep3, Mgll, Ttc9, Vstm5, Gnas, Prl2c5, Krt7, Crim1, Fgfr3, Dbndd2, Chrdl2, Zswim7, Plch2, Snx30, Tbc1d2,
Col17a1, Pak6, Hsd3b6, Ubash3b, Otoa, Entpd1, D730001G18RIK, Elmo1, Cyp11a1, Arhgap17, Pkp3, Ces1a, Tkfc, Acsbg1, Frk, Arhgef7, Asap3, Lsp1, Thbd, Rmdn2, Crip2, Trpm4, Clec2l, Cyp46a1, Spef1l,
Cda, Fam217b, Cyb561a3, Rps2-ps6, Tlcd3a, Tnfrsf1b, Pcsk6, Tfpi, Ftl1, Spred3, Dusp14, Acp7, Il1rn, Aqp7, Marcks, Esyt3, Capns1, Spn, Lpp, Fam110b, Gclc, Hopx, Procr, Lcmt1, Man1a,
Map1b, Stard13, Dagla, Man2a1, Star, Asap1, Ddit4, Trim36, 6430548M08Rik, Slc4a8, Nfkb2, Bag2, Capg, Mical1, Ptprn, Tmem106a, Samd4, Endod1, Hip1, Lonp1, Hspa4l, Osm, Csf1r, Rpgrip1, Pxdn

Down-regulated or lower (250):
Fam111a Pappa2 Apoc1 Natd1 Acan Atp6-ps Ppp1r3f Rassf6 Ndc80 Taf7l Wipi2 Vgll1 Stx1b Gm28040 Igfbp2 Vtcn1 Pphln1 St6gal1 Csrp2 Cables1 Slc4a2 Zfp599 Glmn Gstt3 Nkain1
Slc25a13 Vnn1 Adarb2 Usp29 F2r Flt1 Scamp5 Itpkb Maoa Slc5a3 Sppl3 Vps26c Usp1 Copg2 Rcbtb2 Aco1 Adtrp Ca4 Syngr1 Simc1 FUT10 Cks1b AU015836 Cln8 Abcd3
Hspbap1 Kitl Slc5a6 Skic8 Zfp655 Dna2 Rb1 Ankrd33b Kif20a Orc6 Cryl1 Psg26 Sel1l3 Gstz1 Zfp956 Pex13 Sord Ttk Dedd Rgcc Lrrn2 Tpbpb Slc26a2 Syce2 Gas2l3
Tfrc Ctsq Cdr2 Oip5 Zbed4 Rbpms2 Tmem116 Ercc6l Pls1 Il10rb Prr5l Xylt1 Arhgef3 Acvr1 Dab1 Cmah Depdc1b Fbxo5 Syp Nsmce4a Septin4 Psg17 Rhox4g Crtac1 9930012K11Rik
BC021891 Aspm Echdc2 Mab21l3 Chsy3 Folr1 Ripply1 Clmn Ebpl Nlrp12 Dgat1 Slc7a6 Eva1a Iqgap2 Rdh12 Slc25a23 Kif11 Klf8 Snhg11 Bst2 Kif20b Tceal7 Six2 Efna1 Igsf9
Terf1 Cyth3 Pepd Ehbp1 Fkbp3 Mettl16 Cd36 Pygl Akap5 Stard5 Pfkfb4 Upk3b Gm2381 Trappc5 Cpa1 Pmf1 Knstrn Rhox4d Pold2 Zscan10 Lrig1 Ppfibp2 Enpp2 Agfg2 Pik3cd
Ing4 Kcnk1 Rlbp1 Apex1 Rangrf Cd59b Gm15452 Mmp15 Muc1 Osbpl11 Dnajc9 Eml4 Myl4 Cd320 Ift74 Blvra Nmral1 Tcea1 Btg2 Dynlt1f Smpd1 Haus1 Rassf3 Tsga10 Gskip
Fstl3 Gm2a Lrch1 Unc5a Lgr6 Bend5 Fnd3c2 Nt5c3b Stx6 Psg21 Prl7a2 C2cd2 Slc38a4 Gpatch1 Crb3 Slc16a1 Lgalsl Atl2 Arhgef25 Psg27 Tlcd5 Creg1 Psg25 Nusap1 Psg23
Rps6ka6 Phf8 Rhpn2 Rnf17 Sdc4 Cdca7 Tma7 Psg19 Mns1 Inpp5f Golm2 Tec Gucd1 Rflna Phc1 Arhgap5 Pex5l Fam236f Cenpn Krt25 Tmem9 Snap91 Mn1 Cenph Fam90a1b
Bex1 Pdzk1 Cited1 Rec8 Trpt1 Hmmr Zfp473 Plod1 Rilpl2 Mcm2 Tada1 Pepf Zim1 Kcnh6 Prrg2 Sesn1 Pycr3 Crybg2 Mfge8 Spag5 Nuf2 Nasp Birc5 Slc35f2 Ccdc7b

Study: GSE95687
